# Bmal1 Mouse Embryonic Stem GSE134884 1

Organism: Mus musculus
Source: Enrichr library RNAseq Automatic GEO Signatures Mouse
Set type: genes differentially expressed between conditions of a GEO RNA-seq study

Up-regulated or higher (250):
Tbc1d23, Acacb, Zbed6, Dazl, Pramel60, Cwc22rt7, Obox6, Cwc22rt1, Coil, Alyreffm14, Rnf213, Mypn, Brca2, Tmppe, Pcsk6, Mplkipl1, Tcstv2b, Dennd4c, Ncoa2, Igf2r, Eif1ad8, Zfp961, Usp17lc, BC067074, Zfp229,
Cwc22, Zscan4e, Tmem132c, Cwc22rt2, Smg1, Rpl10l, Chit1, G430049J08Rik, RP24-370L8.11, Tuft1, Dio3, BC147527, Alyreffm13, Cwc22rt5, Arg2, Dst, Cry1, Aff4, Acsl6, Marveld1, Lonp2, Gm13230, Myof, Reg2, Col9a2,
Gm15280, Ercc4, Epm2a, Prex2, Nelfa, Eif1ad19, Mycbp2, Pdp2, Rif1, Obox4-ps27, Eif1ad3, Man2a1, Suz12, Prrt3, Slc43a3, Lamb1, Gm4971, A2m, GM11236, Sp110, Gm12790, Htr5a, Aqp9, Tcstv2c, Cemip,
Aqp3, Usp17la, Cdc5lrt8, Inpp5d, Gm37515, Stk35, Zscan4a, Zmiz1, Tmem72, Sp110-ps1, Dusp14, Phf11d, Cnnm2, Ddhd2, Cndp2, Scd3, Ddr2, Pramel6, Alyreffm15, RP24-351P7.8, Gabarapl2, Alyreffm17, Pramel36, Pramel56, Mreg,
Rbpj, Atp2a2, Pros1, Dpp4, Cwc22rt6, Tmem92, Tulp4, P4ha2, Fbxo15, Tcstv1a, Gm21033, Ypel2, Prr18, Sord, Cyp2b23, Mep1b, Epha4, Fcgrt, Gm12183, Tmem231, Bglap3, Pramel18, Usp17lb, Glrx, Sptbn2,
Nid1, Pramel49, Gm17132, Gm14288, Ankrd45, Zscan4c, Mkrn1, AC139131.1, Eif1ad13, Pecam1, Zfp268, Ei24, Klf9, Obox4-ps28, Mad2l1bp, Psg16, Kifc3, Kdm2b, Cd3g, Hmgcs1, Pramel52-ps, Slc1a1, BB287469, Apol7b, Tnfrsf22,
Fem1b, Elovl6, Arhgef26, Tdpoz8, Zfand2a, Gm14391, Gm5784, Nptx2, Msantd5f1, Eif1ad7, Gm13040, Trim43a, GM21897, Mfge8, Pramel24, Ccser1, Pramel16, Scamp1, Kmt2c, Gm16478, Mme, Nopchap1, Pramel39-ps, GM11237, Mtf2,
Gm21034, Prkcq, Zscan4f, Pramel43, Ttn, Epb41l1, Fig4, Gm14300, Pign, Dhtkd1, Serinc3, BC080695, Tmem191, Prps1, Erbb3, Flnb, Gm3052, Zfp703, Aox3, Lrp1, Usp17le, Gm2381, Arsk, Alyreffm16, Pramel31,
Atad2b, Eif1ad6, Rimklb, Tie1, Colgalt2, Zfp982, Megf11, Gm8038, Gm11800, Gm17131, Chka, Atg14, Zscan4d, Spopfm2, Lamc1, Tmem229b, Ticrr, Glb1, Tcstv6a, Pik3r3, Rab11fip1, Dppa2, Cwc22rt4, Slc25a20, GM21293,
Aurkc, Dmxl1, Cbl, Khdc1c, Dcdc2c, Zfp809, Gm42669, Ahnak, Spopfm3, Gm14296, Limch1, C130073F10Rik, Mfn1, Acsf2, Gja1, Elobl, Cd84, Rev3l, Tead1, Msantd5f3, Tcstv5a, Eif1ad15, Med12l, Pramel7, Pramel19

Down-regulated or lower (250):
Rpl36 Tead2 Crip2 Carmil2 Uchl1 Sub1 Cyb5b Ptpn6 Gm28438 Pola2 Mylpf Ncam1 Gpx2 Hip1 Gpc3 Jak3 Tuba1a Adh5 Ephb4 Gstm1 Serpinb9b Pcdhga8 Nme1 Tfap2c Ccnd1
Fscn1 Slit2 Cd24a Armc10 Smg9 Fabp3 Hmga1 Gjb3 Sdhd Krt42 Gsr Ifitm1 Ranbp3 Slc2a1 Eno1 Slc37a1 Elmo1 Rps27 Aprt Manba Gjb5 Mov10 Lefty1 Rigi Lars2
Mcf2l Utf1 Nr2c2ap Map2 Ldlrad3 Dppa3 Timcc Bak1 Serpinh1 Stmn1 Brpf3 Pcolce Lck Eef1akmt1 Gm6158 Glo1 Rps6kl1 Cyb5a Prrc1 Uqcrh Ccdc8 Dtx1 Capn1 Fkbp1a Tubb3
Vim Mbp Zfp280b Nkx6-2 Glipr2 Perp Sulf1 F2rl1 H2-T5 Alyref Hsd17b14 Jund Mt2 Tcea3 Cetn3 Sod1 Psme1 Marcksl1 Smagp Actr1b Anxa7 Apoe Hsd17b11 Mageb16 Snrpg
Mcam Pcbp4 Trh Arpc1b Plekha4 Rundc3a H2-T7 Pcolce2 Cdc42ep4 Mif Mapkapk3 Erh Tomm5 Nutf2-ps1 Ubald2 Ifitm2 Mrps27 Emb Eddm13 Mycn Bex4 Irf1 Acsl5 Slc25a5 Zbtb7b
Banf1 Fblim1 Cbx3 Ralgds Slc25a1 Txnip Khdc3 Pnkd L1td1 Psme2 Enox1 Hmces Ranbp1 Adsl Maoa Rpl35 Mt1 B3gnt7 Tfe3 Chd3 Anxa6 Cdk2ap1 Akt1 Tdh Nosip
Lgals1 Spire2 Septin1 Lin28a Ldhb GM15662 Tdrd12 Slc17a9 Ugdh Notum B4galnt4 Rragd Ngfr AC152063.15 Pycr2 Epb41l4a Txn1 Lhpp Pclaf Cavin1 Gramd1a Sox13 Nudc Smox Cox7a2
Gtf2i Macroh2a1 Rangrf Chchd10 Lrrc15 Atp5f1c Krt17 Ccdc141 Nqo1 Cldn4 Wfdc2 Shf Rasgrp2 Exosc2 Rragb Arhgef1 Cnpy1 Pgd Nob1 Lsm3 Aoah Rbm47 Bcat2 Calca Stmn2
Snrpe Slc7a7 Mrpl12 Ahcy Msrb2 Ctnnal1 Tfdp1 Plp2 Ucp2 Crip1 Pebp1 Mdk Itpka Septin9 Lemd2 Ndrg1 Tfap4 Niban2 Smarcd1 Atp5if1 Lima1 Crmp1 Sfn Rhox5 Nrp2
Ifitm3 Pgrmc1 Ino80e Itpa Dgka Kctd15 Nup54 Fbxo22 Csrp2 Tomm40l Gal3st3 Jpt2 Znrd2 Skp1 Rrm2 Erdr1x Atic Pbx2 Pltp Aldh7a1 Hint1 Grb7 Hmgn1 Prdx2 Gnai2

Study: GSE134884
